Signature: ISOPROTERENOL
Species: Homo sapiens
Database: PTMsigDB
Category: sites that change under a treatment, curated by PhosphoSitePlus

Proteins with sites that go up (6):
- ADRB1 (adrenoceptor beta 1): S312 up; PMID 17170109, 16940053, 14990580
- ADRB2 (adrenoceptor beta 2): S262 up; S345 up; S346 up; S364 up; S355 up; S356 up; PMID 18838481, 16331289, 20345371, 24690384, 24831005, 11146000 and 6 more
- HSPB6 (heat shock protein family B (small) member 6): S16 up; PMID 18790732, 22731613
- MAPK1 (mitogen-activated protein kinase 1): T185 up; PMID 16280323, 12391272, 10940302, 18838481, 18938240, 12221082
- MAPK3 (mitogen-activated protein kinase 3): T202 up; Y204 up; PMID 16280323, 12391272, 10940302, 18838481, 18938240, 12221082
- RYR2 (ryanodine receptor 2): S2808 up; PMID 17239900, 16483256
